# AB-95-LH34_10uM

Organism: Homo sapiens
Source: Harmonizome dataset NIBR DRUG-seq U2OS MoA Box Gene Expression Profiles
Set type: drug perturbation
Association: gene-drug perturbation associations by differential expression of gene following drug perturbation
Measurement: gene expression by RNA-seq

Dose=10uM, Benzamide, N-[3-[6-amino-5-[[1-(1-oxo-2-propen-1-yl)-3-azetidinyl]oxy]-4-pyrimidinyl]-5-fluoro-2-methylphenyl]-4-cyclopropyl-2-fluoro-, irreversible, covalent inhibitor of BTK;Btk tyrosine kinase inhibitor targeting BTK (Novartis, 118107484)

Increased expression (31):
- SERPINE1 (serpin family E member 1)
- MT2A (metallothionein 2A)
- TIMP1 (TIMP metallopeptidase inhibitor 1)
- HDAC5 (histone deacetylase 5)
- SQSTM1 (sequestosome 1)
- ITGB5 (integrin subunit beta 5)
- FTL (ferritin light chain)
- ID3 (inhibitor of DNA binding 3)
- ITGA3 (integrin subunit alpha 3)
- KISS1 (KiSS-1 metastasis suppressor)
- TNFRSF12A (TNF receptor superfamily member 12A)
- GRN (granulin precursor)
- RPS19 (ribosomal protein S19)
- NQO1 (NAD(P)H quinone dehydrogenase 1)
- MYL2 (myosin light chain 2)
- NNMT (nicotinamide N-methyltransferase)
- CDPF1 (cysteine rich DPF motif domain containing 1)
- SDC4 (syndecan 4)
- RPL13A (ribosomal protein L13a)
- CTSB (cathepsin B)
- SLC3A2 (solute carrier family 3 member 2)
- DMD (dystrophin)
- FTH1 (ferritin heavy chain 1)
- PLAUR (plasminogen activator, urokinase receptor)
- VGF (VGF nerve growth factor inducible)
- TXNRD1 (thioredoxin reductase 1)
- ATP6V0B (ATPase H+ transporting V0 subunit b)
- P4HB (prolyl 4-hydroxylase subunit beta)
- RPS5 (ribosomal protein S5)
- PPP3CA (protein phosphatase 3 catalytic subunit alpha)
- SERF2 (small EDRK-rich factor 2)

Decreased expression (16):
- KRT75 (keratin 75)
- CNN3 (calponin 3)
- SCD (stearoyl-CoA desaturase)
- TMSB4X (thymosin beta 4 X-linked)
- LMCD1 (LIM and cysteine rich domains 1)
- RRP8 (ribosomal RNA processing 8)
- ANXA2 (annexin A2)
- NF2 (NF2, moesin-ezrin-radixin like (MERLIN) tumor suppressor)
- DTYMK (deoxythymidylate kinase)
- AP1M2 (adaptor related protein complex 1 subunit mu 2)
- MOB3B (MOB kinase activator 3B)
- BIRC5 (baculoviral IAP repeat containing 5)
- PFDN1 (prefoldin subunit 1)
- MARCKSL1 (MARCKS like 1)
- EIF3B (eukaryotic translation initiation factor 3 subunit B)
- STRA6 (signaling receptor and transporter of retinol STRA6)

Link: https://pubchem.ncbi.nlm.nih.gov/compound/118107484
